Gene list: BRD-K94390040_-666_HEPG2_6.0_h_10.0_um
Species: Homo sapiens
Database: Harmonizome dataset LINCS L1000 CMAP Signatures of Differentially Expressed Genes for Small Molecules
Set type: small molecule perturbation
Association: gene-small molecule associations by differential expression of gene following small molecule perturbation
Measurement: gene expression by L1000 assay

Increased expression (39):
- 1060P11.3
- ALDH6A1 (aldehyde dehydrogenase 6 family member A1)
- AQP1 (aquaporin 1 (Colton blood group))
- CBR3 (carbonyl reductase 3)
- CCL5 (C-C motif chemokine ligand 5)
- CCNG2 (cyclin G2)
- CDKN1B (cyclin dependent kinase inhibitor 1B)
- CEACAM5 (CEA cell adhesion molecule 5)
- CLU (clusterin)
- COMP (cartilage oligomeric matrix protein)
- CYP51A1 (cytochrome P450 family 51 subfamily A member 1)
- DAPK1 (death associated protein kinase 1)
- DDIT4 (DNA damage inducible transcript 4)
- DDX17 (DEAD-box helicase 17)
- DHCR7 (7-dehydrocholesterol reductase)
- EBP (EBP cholestenol delta-isomerase)
- FADS1 (fatty acid desaturase 1)
- FDPS (farnesyl diphosphate synthase)
- FGFR3 (fibroblast growth factor receptor 3)
- FHL1 (four and a half LIM domains 1)
- GLUL (glutamate-ammonia ligase)
- GREM1 (gremlin 1, DAN family BMP antagonist)
- HMGCR (3-hydroxy-3-methylglutaryl-CoA reductase)
- HMGCS1 (3-hydroxy-3-methylglutaryl-CoA synthase 1)
- IMPA2 (inositol monophosphatase 2)
- LGALS2 (galectin 2)
- LSS (lanosterol synthase)
- MAP7 (microtubule associated protein 7)
- MSMO1 (methylsterol monooxygenase 1)
- NUPR1 (nuclear protein 1, transcriptional regulator)
- PMM1 (phosphomannomutase 1)
- RGS1 (regulator of G protein signaling 1)
- SC5D (sterol-C5-desaturase)
- SCD (stearoyl-CoA desaturase)
- SLC7A11 (solute carrier family 7 member 11)
- SQLE (squalene epoxidase)
- SRC (SRC proto-oncogene, non-receptor tyrosine kinase)
- TRIB3 (tribbles pseudokinase 3)
- ZBTB20 (zinc finger and BTB domain containing 20)

Decreased expression (33):
NOP16, TGFBR2, LEF1, DKK1, THBS1, ARHGDIB, IGFBP1, TMEM45A, COL13A1, CXCL8, TM4SF1, FAM3C, GNAS, SERPINE1, CXCL1, ANPEP, IER3, TACSTD2, PHLDA1, FOSL1, ANXA3, MIR22HG, DUSP6, SERPINA1, HSPA1A,
PHLDA2, RGCC, DNAJA1, ENC1, TLR4, CTSC, SERPINA3, ICAM1
